Organism: Homo sapiens
Source: Enrichr library LINCS L1000 Chem Pert
Set type: genes differentially expressed after treatment with a drug or compound
Resource: https://clue.io/

Up-regulated or higher (20):
ABCE1, ABHD6, ACTB, AKR1A1, AOX1, ARHGAP25, ASAP3, CACNA1I, CES3, DUSP3, EPHA3, GPRASP3, IMPG1, INO80B, LYN, MYL9, NFIB, OSBPL7, PRPF18, SH3BP5

Down-regulated or lower (18):
OAS1, CHL1, COLGALT2, TBC1D1, GUF1, CRYGC, GYS1, KIF18B, DYRK1B, ADH5, EIF4EBP1, FSTL3, GNL3L, CHN2, CXCL9, GRM4, OXA1L, SYNGR3

Set: CPC013 ASC 24H-BRD-K68191783-10.0
